Rimonabant (Hydrochloride)_Panc 03.27
Homo sapiens, Harmonizome dataset Tahoe Therapeutics Tahoe 100M Perturbation Atlas

Rimonabant (Hydrochloride) perturbation in Panc 03.27 cell line (Tahoe Therapeutics)

Set type: drug perturbation
Association: gene-drug perturbation associations by differential expression of gene following drug perturbation
Measurement: gene expression by RNA-seq

Increased expression (100):
LAMB3, MACF1, GPRC5A, NRIP1, HSP90AB1, DSCAM, MYO6, FAM3C, CCNL1, PCBP2, FNDC3B, MYH9, SDC4, HNRNPA1, MYL6, UGCG, PICALM, NAV2, OGA, RTN4, ARRDC3, CTNND1, HIF1A, ZFAND3, ITGB1,
VEGFA, NPM1, PLAT, GOLGA4, XPO1, EEF1A1, UBA6, TNIP1, TMF1, B4GALT5, TRIO, UBE2H, MAP4K4, SREK1, ATP13A3, AHNAK, EIF3A, ITGA2, FUT8, TPM3, PHC3, KRT8, DNAJC5, ARHGAP26, BCAR3,
LAMC2, CCNY, AFAP1, HSP90B1, FOSL1, SMAD3, TGM2, PRRC2C, CD47, ITCH, ZNF148, CDCP1, KDM6A, MBNL2, SET, DIAPH1, ARGLU1, ADAM9, ADAM17, FLNB, PNN, AFDN, SEC23A, ARHGAP29, C3,
PDE8A, TFG, RASA2, STK24, SLMAP, NCKAP1, DCBLD2, YTHDC1, ANKRD11, TSC22D2, ETS1, PTPN14, EIF4B, PTBP3, ANXA11, RNF19A, ACTR3, RYK, FGD4, ANO6, PTK2, KTN1, KMT2E, PTPN12, ATP2C1

Decreased expression (100):
- GAPDH (glyceraldehyde-3-phosphate dehydrogenase)
- TMSB10 (thymosin beta 10)
- KRT19 (keratin 19)
- TPT1 (tumor protein, translationally-controlled 1)
- HMGA1 (high mobility group AT-hook 1)
- LMO7 (LIM domain 7)
- LOC102724023 (glutamine amidotransferase class 1 domain containing 3B)
- INTS6 (integrator complex subunit 6)
- EMP1 (epithelial membrane protein 1)
- ANXA2 (annexin A2)
- ZSWIM6 (zinc finger SWIM-type containing 6)
- RPL35A (ribosomal protein L35a)
- RPLP1 (ribosomal protein lateral stalk subunit P1)
- FN1 (fibronectin 1)
- PARP14 (poly(ADP-ribose) polymerase family member 14)
- HSPA5 (heat shock protein family A (Hsp70) member 5)
- FTH1 (ferritin heavy chain 1)
- FTL (ferritin light chain)
- LOC112694756 (uncharaterized LOC112694756)
- SQSTM1 (sequestosome 1)
- RPS19 (ribosomal protein S19)
- EIF1 (eukaryotic translation initiation factor 1)
- RPS6 (ribosomal protein S6)
- RNF213 (ring finger protein 213)
- PLSCR1 (phospholipid scramblase 1)
- RPL34 (ribosomal protein L34)
- INPP4B (inositol polyphosphate-4-phosphatase type II B)
- MYO1E (myosin IE)
- SVIL (supervillin)
- TJP1 (tight junction protein 1)
- TPI1 (triosephosphate isomerase 1)
- EGR1 (early growth response 1)
- HLA-B (major histocompatibility complex, class I, B)
- RACK1 (receptor for activated C kinase 1)
- IFITM3 (interferon induced transmembrane protein 3)
- RPS24 (ribosomal protein S24)
- MORF4L2 (mortality factor 4 like 2)
- RAB7A (RAB7A, member RAS oncogene family)
- ZBTB20 (zinc finger and BTB domain containing 20)
- ARF1 (ARF GTPase 1)
- PPDPF (pancreatic progenitor cell differentiation and proliferation factor)
- H1-0 (H1.0 linker histone)
- IGFBP3 (insulin like growth factor binding protein 3)
- GNAS (GNAS complex locus)
- TM4SF1 (transmembrane 4 L six family member 1)
- CALM1 (calmodulin 1)
- MT2A (metallothionein 2A)
- GOLGB1 (golgin B1)
- S100A10 (S100 calcium binding protein A10)
- ATF3 (activating transcription factor 3)
- LY6E (lymphocyte antigen 6 family member E)
- HERC4 (HECT and RLD domain containing E3 ubiquitin protein ligase 4)
- RPL8 (ribosomal protein L8)
- LDHA (lactate dehydrogenase A)
- HLA-C (major histocompatibility complex, class I, C)
- CLDN1 (claudin 1)
- RPL12 (ribosomal protein L12)
- SH3KBP1 (SH3 domain containing kinase binding protein 1)
- SOX4 (SRY-box transcription factor 4)
- RPL28 (ribosomal protein L28)
- IFITM1 (interferon induced transmembrane protein 1)
- HDLBP (high density lipoprotein binding protein)
- SGMS2 (sphingomyelin synthase 2)
- BLZF1 (basic leucine zipper nuclear factor 1)
- SP100 (SP100 nuclear body protein)
- MUC16 (mucin 16, cell surface associated)
- ACTG1 (actin gamma 1)
- CALM2 (calmodulin 2)
- RPS5 (ribosomal protein S5)
- RPL31 (ribosomal protein L31)
- RPS21 (ribosomal protein S21)
- DSG2 (desmoglein 2)
- IRF2BP2 (interferon regulatory factor 2 binding protein 2)
- IFI27 (interferon alpha inducible protein 27)
- CAV1 (caveolin 1)
- TLE4 (TLE family member 4, transcriptional corepressor)
- SERPINB1 (serpin family B member 1)
- EPB41L5 (erythrocyte membrane protein band 4.1 like 5)
- NCOA7 (nuclear receptor coactivator 7)
- RIGI (RNA sensor RIG-I)
- HDAC9 (histone deacetylase 9)
- LRRC23 (leucine rich repeat containing 23)
- TMEM123 (transmembrane protein 123)
- F3 (coagulation factor III, tissue factor)
- CD55 (CD55 molecule (Cromer blood group))
- TXNIP (thioredoxin interacting protein)
- RPL32 (ribosomal protein L32)
- KLF5 (KLF transcription factor 5)
- COXFA4L3 (cytochrome c oxidase associated subunit FA4L3)
- HLA-E (major histocompatibility complex, class I, E)
- MX2 (MX dynamin like GTPase 2)
- RPS15 (ribosomal protein S15)
- RPL23 (ribosomal protein L23)
- SLC12A2 (solute carrier family 12 member 2)
- TUBB (tubulin beta class I)
- TNFRSF21 (TNF receptor superfamily member 21)
- RPS14 (ribosomal protein S14)
- ANKHD1 (ankyrin repeat and KH domain containing 1)
- ARHGAP5 (Rho GTPase activating protein 5)
- VDAC1 (voltage dependent anion channel 1)
